Organism: Homo sapiens
Source: Enrichr library LINCS L1000 Chem Pert
Set type: genes differentially expressed after treatment with a drug or compound
Resource: https://clue.io/

Up-regulated or higher (98):
AGR2, AKR1C1, AKR1C2, AKR1C3, ALOX5AP, APOD, ATP9A, BCL3, BCL6, BTG1, C1RL, C1S, CA12, CAPN1, CCL18, CD55, CEACAM6, CES1, CFB, CHI3L1, CP, CPM, CTSA, CXCL13, CYP4B1,
DEFB1, DNAJC12, ELF3, ENPP2, F13A1, FGG, FOXO4, GLRX, GLUL, GPNMB, GRN, GSTA4, H2AC6, H2BC5, HP, HPGD, IDS, IGBP1, KAT6B, LCN2, LDLR, LGALS8, MAGED1, ME1, MLPH,
MME, MMP7, MUC1, MUC5B, MVP, NAMPT, NEBL, NRN1, NUPR1, PBXIP1, PENK, PERP, PGGHG, PIK3R3, PLCB1, PLD3, PLPP3, PTN, PTPN6, RABAC1, S100A9, S100P, SCNN1A, SCPEP1, SELENBP1,
SELENOP, SERPINA1, SERPINB4, SERPINF1, SERPING1, SFTPA2, SFTPB, SLC1A1, SLC1A3, SLC34A2, SLPI, SOD2, SPP1, SSBP2, SULT1C2, TCN1, TCTA, TIPARP, TMC5, TSC22D3, UGDH, WFDC2, XIST

Down-regulated or lower (116):
- MICAL2 (microtubule associated monooxygenase, calponin and LIM domain containing 2)
- IL7R (interleukin 7 receptor)
- CTNNAL1 (catenin alpha like 1)
- SST (somatostatin)
- ATAD2 (ATPase family AAA domain containing 2)
- PRPF4 (pre-mRNA splicing tri-snRNP complex factor PRPF4)
- BRCA1 (BRCA1 DNA repair associated)
- MCM5 (minichromosome maintenance complex component 5)
- PLN (phospholamban)
- PDLIM4 (PDZ and LIM domain 4)
- FOXM1 (forkhead box M1)
- TAGLN (transgelin)
- SRSF7 (serine and arginine rich splicing factor 7)
- DNAJA3 (DnaJ heat shock protein family (Hsp40) member A3)
- RFC2 (replication factor C subunit 2)
- GTSE1 (G2 and S-phase expressed 1)
- ANXA3 (annexin A3)
- GAL (galanin and GMAP prepropeptide)
- GINS2 (GINS complex subunit 2)
- BUB1 (BUB1 mitotic checkpoint serine/threonine kinase)
- CDK2 (cyclin dependent kinase 2)
- MCM10 (minichromosome maintenance 10 replication initiation factor)
- FANCG (FA complementation group G)
- LRRC17 (leucine rich repeat containing 17)
- FSTL1 (follistatin like 1)
- CCND1 (cyclin D1)
- NCAPH (non-SMC condensin I complex subunit H)
- DLGAP5 (DLG associated protein 5)
- PROM1 (prominin 1)
- FKBP14 (FKBP prolyl isomerase 14)
- CKS1B (CDC28 protein kinase regulatory subunit 1B)
- PLK1 (polo like kinase 1)
- CDK1 (cyclin dependent kinase 1)
- ASF1B (anti-silencing function 1B histone chaperone)
- CENPN (centromere protein N)
- CENPA (centromere protein A)
- GINS1 (GINS complex subunit 1)
- TUBG1 (tubulin gamma 1)
- CD44 (CD44 molecule (IN blood group))
- CSRP1 (cysteine and glycine rich protein 1)
- HMGB2 (high mobility group box 2)
- BIRC5 (baculoviral IAP repeat containing 5)
- CDC20 (cell division cycle 20)
- CSE1L (chromosome segregation 1 like)
- EZH2 (enhancer of zeste 2 polycomb repressive complex 2 subunit)
- CENPU (centromere protein U)
- NUP93 (nucleoporin 93)
- DTL (denticleless E3 ubiquitin protein ligase adapter)
- TMPO (thymopoietin)
- TPX2 (TPX2 microtubule nucleation factor)
- LIG1 (DNA ligase 1)
- MGP (matrix Gla protein)
- ZWINT (ZW10 interacting kinetochore protein)
- YKT6 (YKT6 vesicular SNARE protein)
- CA2 (carbonic anhydrase 2)
- MAD2L1 (mitotic arrest deficient 2 like 1)
- HELLS (helicase, lymphoid specific)
- USP1 (ubiquitin specific peptidase 1)
- CADM1 (cell adhesion molecule 1)
- MYBL2 (MYB proto-oncogene like 2)
- TACC3 (transforming acidic coiled-coil containing protein 3)
- MSH2 (mutS homolog 2)
- BARD1 (BRCA1 associated RING domain 1)
- TYMS (thymidylate synthetase)
- TPM1 (tropomyosin 1)
- TFDP1 (transcription factor Dp-1)
- AK4 (adenylate kinase 4)
- RRM1 (ribonucleotide reductase catalytic subunit M1)
- FGFR3 (fibroblast growth factor receptor 3)
- FEN1 (flap structure-specific endonuclease 1)
- THBS1 (thrombospondin 1)
- AURKB (aurora kinase B)
- FANCI (FA complementation group I)
- NEK2 (NIMA related kinase 2)
- IGL (immunoglobulin lambda locus)
- ARHGDIB (Rho GDP dissociation inhibitor beta)
- PRIM1 (DNA primase subunit 1)
- PRC1 (protein regulator of cytokinesis 1)
- EIF5 (eukaryotic translation initiation factor 5)
- RFC3 (replication factor C subunit 3)
- MCAM (melanoma cell adhesion molecule)
- NCAPG (non-SMC condensin I complex subunit G)
- RGS5 (regulator of G protein signaling 5)
- GLIPR1 (GLI pathogenesis related 1)
- RRM2 (ribonucleotide reductase regulatory subunit M2)
- PCNA (proliferating cell nuclear antigen)
- SPDL1 (spindle apparatus coiled-coil protein 1)
- H4C3 (H4 clustered histone 3)
- JUN (Jun proto-oncogene, AP-1 transcription factor subunit)
- MELK (maternal embryonic leucine zipper kinase)
- CDC6 (cell division cycle 6)
- ACTG2 (actin gamma 2, smooth muscle)
- CCNE2 (cyclin E2)
- SLC37A4 (solute carrier family 37 member 4)
- TUBB6 (tubulin beta 6 class V)
- CEP55 (centrosomal protein 55)
- KIF20A (kinesin family member 20A)
- ASPM (assembly factor for spindle microtubules)
- SFRP1 (secreted frizzled related protein 1)
- CCNA2 (cyclin A2)
- RFC5 (replication factor C subunit 5)
- TOP2A (DNA topoisomerase II alpha)
- CDKN3 (cyclin dependent kinase inhibitor 3)
- SUV39H1 (SUV39H1 histone lysine methyltransferase)
- PBK (PDZ binding kinase)
- NDC80 (NDC80 kinetochore complex component)
- CDC25A (cell division cycle 25A)
- ARL6IP1 (ARL6 interacting reticulophagy regulator 1)
- LDHB (lactate dehydrogenase B)
- RFC4 (replication factor C subunit 4)
- MYBL1 (MYB proto-oncogene like 1)
- KCNJ16 (potassium inwardly rectifying channel subfamily J member 16)
- KIF18B (kinesin family member 18B)
- MCM4 (minichromosome maintenance complex component 4)
- HNRNPAB (heterogeneous nuclear ribonucleoprotein A/B)
- NCAPG2 (non-SMC condensin II complex subunit G2)

Gene list: LJP005 HCC515 24H-WH-4-025-3.33
